Set: Futibatinib_Hs 766T
Species: Homo sapiens
Database: Harmonizome dataset Tahoe Therapeutics Tahoe 100M Perturbation Atlas
Description: Futibatinib perturbation in Hs 766T cell line (Tahoe Therapeutics)
Set type: drug perturbation
Association: gene-drug perturbation associations by differential expression of gene following drug perturbation
Measurement: gene expression by RNA-seq

Increased expression (100):
- FTH1 (ferritin heavy chain 1)
- TPT1 (tumor protein, translationally-controlled 1)
- MT2A (metallothionein 2A)
- H1-0 (H1.0 linker histone)
- B2M (beta-2-microglobulin)
- PTMA (prothymosin alpha)
- RPS6 (ribosomal protein S6)
- RPS21 (ribosomal protein S21)
- TMSB4X (thymosin beta 4 X-linked)
- LMNA (lamin A/C)
- RPS8 (ribosomal protein S8)
- ENO1 (enolase 1)
- RPLP1 (ribosomal protein lateral stalk subunit P1)
- RPS19 (ribosomal protein S19)
- LOC112694756 (uncharaterized LOC112694756)
- RPL8 (ribosomal protein L8)
- RPL37 (ribosomal protein L37)
- STC1 (stanniocalcin 1)
- GNAS (GNAS complex locus)
- TMSB10 (thymosin beta 10)
- GPRC5A (G protein-coupled receptor class C group 5 member A)
- CLU (clusterin)
- KRT17 (keratin 17)
- RPL23 (ribosomal protein L23)
- RPL12 (ribosomal protein L12)
- MT1X (metallothionein 1X)
- MARCKS (myristoylated alanine rich protein kinase C substrate)
- IFITM1 (interferon induced transmembrane protein 1)
- SCD (stearoyl-CoA desaturase)
- EFHD2 (EF-hand domain family member D2)
- RPS24 (ribosomal protein S24)
- KLF5 (KLF transcription factor 5)
- RPL30 (ribosomal protein L30)
- PPDPF (pancreatic progenitor cell differentiation and proliferation factor)
- FOXP1 (forkhead box P1)
- RPS3 (ribosomal protein S3)
- TAF1D (TATA-box binding protein associated factor, RNA polymerase I subunit D)
- S100A9 (S100 calcium binding protein A9)
- RPL34 (ribosomal protein L34)
- RPL26 (ribosomal protein L26)
- MT1E (metallothionein 1E)
- NUCKS1 (nuclear casein kinase and cyclin dependent kinase substrate 1)
- ITGA2 (integrin subunit alpha 2)
- ATP1B1 (ATPase Na+/K+ transporting subunit beta 1)
- DHRS3 (dehydrogenase/reductase 3)
- PTP4A2 (protein tyrosine phosphatase 4A2)
- S100A6 (S100 calcium binding protein A6)
- AOPEP (aminopeptidase O (putative))
- RPLP2 (ribosomal protein lateral stalk subunit P2)
- RPS4X (ribosomal protein S4 X-linked)
- PKM (pyruvate kinase M1/2)
- RPL32 (ribosomal protein L32)
- RPL35 (ribosomal protein L35)
- SLCO4A1 (solute carrier organic anion transporter family member 4A1)
- B4GALT5 (beta-1,4-galactosyltransferase 5)
- ETS2 (ETS proto-oncogene 2, transcription factor)
- ZFP36L1 (ZFP36 like 1 zinc finger CCCH-type)
- CELF1 (CUGBP Elav-like family member 1)
- RPL5 (ribosomal protein L5)
- TRIM56 (tripartite motif containing 56)
- PLAT (plasminogen activator, tissue type)
- HSP90AA1 (heat shock protein 90 alpha family class A member 1)
- CSNK1E (casein kinase 1 epsilon)
- RPS16 (ribosomal protein S16)
- RPS27 (ribosomal protein S27)
- KTN1 (kinectin 1)
- RPL7A (ribosomal protein L7a)
- RPL27A (ribosomal protein L27a)
- CD99 (CD99 molecule (Xg blood group))
- HLA-B (major histocompatibility complex, class I, B)
- SF3B2 (splicing factor 3b subunit 2)
- RPLP0 (ribosomal protein lateral stalk subunit P0)
- YWHAB (tyrosine 3-monooxygenase/tryptophan 5-monooxygenase activation protein beta)
- GAPDH (glyceraldehyde-3-phosphate dehydrogenase)
- EPB41L1 (erythrocyte membrane protein band 4.1 like 1)
- RPL36A (ribosomal protein L36a)
- ZMYND8 (zinc finger MYND-type containing 8)
- PNRC1 (proline rich nuclear receptor coactivator 1)
- GUK1 (guanylate kinase 1)
- PABPC1 (poly(A) binding protein cytoplasmic 1)
- RPS27A (ribosomal protein S27a)
- MYOF (myoferlin)
- BHLHE40 (basic helix-loop-helix family member e40)
- YBX3 (Y-box binding protein 3)
- IFITM3 (interferon induced transmembrane protein 3)
- SEMA4B (semaphorin 4B)
- NAMPT (nicotinamide phosphoribosyltransferase)
- ATF4 (activating transcription factor 4)
- RPL11 (ribosomal protein L11)
- ATP1B3 (ATPase Na+/K+ transporting subunit beta 3)
- PSMA7 (proteasome 20S subunit alpha 7)
- CAMK2D (calcium/calmodulin dependent protein kinase II delta)
- AKAP9 (A-kinase anchoring protein 9)
- MINDY2 (MINDY lysine 48 deubiquitinase 2)
- FSCN1 (fascin actin-bundling protein 1)
- RPL17-C18orf32 (RPL17-C18orf32 readthrough)
- SMIM44 (small integral membrane protein 44)
- RPL37A (ribosomal protein L37a)
- SLC6A6 (solute carrier family 6 member 6)
- S100A2 (S100 calcium binding protein A2)

Decreased expression (100):
IL1RAPL1, KCNMA1, CD55, PDE4D, PALM2AKAP2, PDLIM5, HERC4, SLC35F3, POTEF, RIGI, INTS6, PODXL, PSD3, EGR1, DDX60L, GRB10, NRIP1, HIVEP3, DPYD, MBOAT2, IFIT2, LAMC2, SOX5, ZSWIM6, FNDC3A,
MBNL1, PICALM, ASPH, NAV2, HSP90B1, COPA, MECOM, HNRNPA2B1, ADAMTS6, ZCCHC7, IARS1, BCAR3, PHLDB2, EXOC4, SLCO1B3-SLCO1B7, DENND1A, ATXN1, ADAMTS16, PLXNA2, TNS3, ZC3HAV1, HDAC9, FNDC3B, ANO1, HUWE1,
MAP4K4, INPP4B, GBE1, PLS3, CDK6, SETX, SULF1, FLNB, ISG15, RCOR1, AMOTL1, SMYD3, BRIP1, FRMD6, UTRN, THSD4, ESYT2, DDX60, SPAG9, ANKRD11, HMGA2, AHRR, MICAL2, SND1, SBF2,
ARF4, CAPRIN2, ANXA2, TRA2A, FLNA, SF3B1, HIVEP1, PPP1R10, BLTP1, MDM2, SUCO, COG6, SEC24D, LMO7, JMJD1C, TRIO, NCKAP5, PCF11, FBXW7, ATF6, TBC1D5, DMXL1, ERRFI1, HNRNPH1, EIF4G2
